Gene list: CPC006 RMGI 6H-menadione-10.0
Species: Homo sapiens
Database: Enrichr library LINCS L1000 Chem Pert
Set type: genes differentially expressed after treatment with a drug or compound
Resource: https://clue.io/

Up-regulated or higher (102):
- C11orf71 (chromosome 11 open reading frame 71)
- CD40 (CD40 molecule)
- CACNA1I (calcium voltage-gated channel subunit alpha1 I)
- PTPRF (protein tyrosine phosphatase receptor type F)
- IL17RC (interleukin 17 receptor C)
- H4C4 (H4 clustered histone 4)
- ANXA2P1 (annexin A2 pseudogene 1)
- CETN1 (centrin 1)
- AURKA (aurora kinase A)
- NPHP4 (nephrocystin 4)
- CCR9 (C-C motif chemokine receptor 9)
- DERA (deoxyribose-phosphate aldolase)
- LGI1 (leucine rich glioma inactivated 1)
- NPM1 (nucleophosmin 1)
- FSHB (follicle stimulating hormone subunit beta)
- ITPK1 (inositol-tetrakisphosphate 1-kinase)
- EIF1AX (eukaryotic translation initiation factor 1A X-linked)
- BMP15 (bone morphogenetic protein 15)
- UBQLN2 (ubiquilin 2)
- FNBP1 (formin binding protein 1)
- C6orf62 (chromosome 6 open reading frame 62)
- IGHM (immunoglobulin heavy constant mu)
- TP53BP1 (tumor protein p53 binding protein 1)
- DSG2 (desmoglein 2)
- PTK2B (protein tyrosine kinase 2 beta)
- AFF1 (ALF transcription elongation factor 1)
- PRCP (prolylcarboxypeptidase)
- CALM3 (calmodulin 3)
- NPRL3 (NPR3 like, GATOR1 complex subunit)
- DICER1 (dicer 1, ribonuclease III)
- ITGB4 (integrin subunit beta 4)
- DDX19A (DEAD-box helicase 19A)
- ANKRD10 (ankyrin repeat domain 10)
- CNOT3 (CCR4-NOT transcription complex subunit 3)
- EDEM1 (ER degradation enhancing alpha-mannosidase like protein 1)
- STX1A (syntaxin 1A)
- CORO1A (coronin 1A)
- PKP3 (plakophilin 3)
- HSPH1 (heat shock protein family H (Hsp110) member 1)
- PATJ (PATJ crumbs cell polarity complex component)
- NR3C1 (nuclear receptor subfamily 3 group C member 1)
- CCDC59 (coiled-coil domain containing 59)
- ADAMTS7 (ADAM metallopeptidase with thrombospondin type 1 motif 7)
- HMGA2 (high mobility group AT-hook 2)
- IDH1 (isocitrate dehydrogenase (NADP(+)) 1)
- CD93 (CD93 molecule)
- AMDHD2 (amidohydrolase domain containing 2)
- ZKSCAN5 (zinc finger with KRAB and SCAN domains 5)
- BSPRY (B-box and SPRY domain containing)
- LOX (lysyl oxidase)
- KLHL21 (kelch like family member 21)
- SPAG7 (sperm associated antigen 7)
- KCNK10 (potassium two pore domain channel subfamily K member 10)
- RFC2 (replication factor C subunit 2)
- GZMA (granzyme A)
- ALG6 (ALG6 alpha-1,3-glucosyltransferase)
- DGAT1 (diacylglycerol O-acyltransferase 1)
- ATP6V0E1 (ATPase H+ transporting V0 subunit e1)
- NRXN2 (neurexin 2)
- DDR2 (discoidin domain receptor tyrosine kinase 2)
- FOXC2 (forkhead box C2)
- PPIL2 (peptidylprolyl isomerase like 2)
- LSM14A (LSM14A mRNA processing body assembly factor)
- HACL2 (2-hydroxyacyl-CoA lyase 2)
- BATF (basic leucine zipper ATF-like transcription factor)
- SLC19A4P (solute carrier family 19 member 4, pseudogene)
- DNTTIP2 (deoxynucleotidyltransferase terminal interacting protein 2)
- FERMT2 (FERM domain containing kindlin 2)
- ZNF586 (zinc finger protein 586)
- ABCA5 (ATP binding cassette subfamily A member 5)
- EHD2 (EH domain containing 2)
- HUNK (hormonally up-regulated Neu-associated kinase)
- CACNG5 (calcium voltage-gated channel auxiliary subunit gamma 5)
- BAP1 (BRCA1 associated deubiquitinase 1)
- PGRMC1 (progesterone receptor membrane component 1)
- GRIN1 (glutamate ionotropic receptor NMDA type subunit 1)
- UBE3B (ubiquitin protein ligase E3B)
- CALU (calumenin)
- DUSP14 (dual specificity phosphatase 14)
- APLNR (apelin receptor)
- EAPP (E2F associated phosphoprotein)
- EPHB2 (EPH receptor B2)
- APEH (acylaminoacyl-peptide hydrolase)
- CNOT8 (CCR4-NOT transcription complex subunit 8)
- GPR107 (G protein-coupled receptor 107)
- CMAS (cytidine monophosphate N-acetylneuraminic acid synthetase)
- SOS2 (SOS Ras/Rho guanine nucleotide exchange factor 2)
- NFIB (nuclear factor I B)
- CD44 (CD44 molecule (IN blood group))
- EIF4B (eukaryotic translation initiation factor 4B)
- CFH (complement factor H)
- AAK1 (AP2 associated kinase 1)
- ANKRD36BP2 (ankyrin repeat domain 36B pseudogene 2)
- GADD45A (growth arrest and DNA damage inducible alpha)
- C1QA (complement C1q A chain)
- HNF4G (hepatocyte nuclear factor 4 gamma)
- ADCYAP1 (adenylate cyclase activating polypeptide 1)
- HSP90B1 (heat shock protein 90 beta family member 1)
- DPM2 (dolichyl-phosphate mannosyltransferase subunit 2, regulatory)
- DR1 (down-regulator of transcription 1)
- TCP10L3 (t-complex 10 like 3 (pseudogene))
- ITGB5 (integrin subunit beta 5)

Down-regulated or lower (46):
ACVR1B, ADRB2, ALDH3B1, API5, AQP1, ARHGAP35, ATXN7L1, B4GALT1, BAD, BEND5, CACNB1, CALM1, CAP1, CCDC81, CD163, CD24, CD86, CELF2, CHD3, CHRNG, CNPPD1, COMT, CROCC, DGCR6L, DKK4,
DSP, EIF2B3, EIF2D, ELK4, FMO2, FPGS, GABRP, GABRR2, HEPH, HSD17B12, PAPPA2, PIK3R4, PRKCQ, RAB31, RADX, RUVBL1, SCARB1, SPATA6, SPATA7, TEAD3, UTP25
